# Genes Up-Regulated In HDACi 106 Changed Genes In Heart Of WT Mice GSE10745

Organism: Homo sapiens
Source: Enrichr library HDSigDB Human 2021
Set type: gene signatures collected for Huntington's disease research
Resource: https://www.hdinhd.org/

Genes (49):
- AKAP1 (A-kinase anchoring protein 1)
- ANGPTL4 (angiopoietin like 4)
- ARHGAP9 (Rho GTPase activating protein 9)
- BCAT2 (branched chain amino acid transaminase 2)
- CD79B (CD79b molecule)
- CIRBP (cold inducible RNA binding protein)
- CLEC1B (C-type lectin domain family 1 member B)
- CMTM8 (CKLF like MARVEL transmembrane domain containing 8)
- CNKSR3 (CNKSR family member 3)
- CXCL14 (C-X-C motif chemokine ligand 14)
- CYP4F11 (cytochrome P450 family 4 subfamily F member 11)
- CYP4F12 (cytochrome P450 family 4 subfamily F member 12)
- CYP4F2 (cytochrome P450 family 4 subfamily F member 2)
- CYP4F3 (cytochrome P450 family 4 subfamily F member 3)
- DDC (dopa decarboxylase)
- DES (desmin)
- DYNC1H1 (dynein cytoplasmic 1 heavy chain 1)
- FCMR (Fc mu receptor)
- FCRLA (Fc receptor like A)
- FXR2 (FMR1 autosomal homolog 2)
- GCHFR (GTP cyclohydrolase I feedback regulator)
- GRM1 (glutamate metabotropic receptor 1)
- IL1B (interleukin 1 beta)
- ITGA2B (integrin subunit alpha 2b)
- JUNB (JunB proto-oncogene, AP-1 transcription factor subunit)
- LBH (LBH regulator of Wnt signaling pathway)
- LCN2 (lipocalin 2)
- LTF (lactotransferrin)
- LY6D (lymphocyte antigen 6 family member D)
- MPIG6B (megakaryocyte and platelet inhibitory receptor G6b)
- PGLYRP1 (peptidoglycan recognition protein 1)
- PRRC2A (proline rich coiled-coil 2A)
- RC3H2 (ring finger and CCCH-type domains 2)
- RETNLB (resistin like beta)
- S100A8 (S100 calcium binding protein A8)
- S100A9 (S100 calcium binding protein A9)
- SART1 (spliceosome associated factor 1, recruiter of U4/U6.U5 tri-snRNP)
- SCX (scleraxis bHLH transcription factor)
- SLC25A22 (solute carrier family 25 member 22)
- SLPI (secretory leukocyte peptidase inhibitor)
- SNAI3 (snail family transcriptional repressor 3)
- SRRM2 (serine/arginine repetitive matrix 2)
- TGOLN2 (trans-golgi network protein 2)
- TMEM223 (transmembrane protein 223)
- TMEM94 (transmembrane protein 94)
- TREML1 (triggering receptor expressed on myeloid cells like 1)
- UCP3 (uncoupling protein 3)
- URAHP (urate (hydroxyiso-) hydrolase, pseudogene)
- ZFP36 (ZFP36 zinc finger CCCH-type)

Study: GSE10745
